# LJP007 HEPG2 24H-SB-216763-10

Organism: Homo sapiens
Source: Enrichr library LINCS L1000 Chem Pert
Set type: genes differentially expressed after treatment with a drug or compound
Resource: https://clue.io/

Up-regulated or higher (36):
- ENO2 (enolase 2)
- CLU (clusterin)
- LMO4 (LIM domain only 4)
- PLD3 (phospholipase D family member 3)
- ARL4C (ARF like GTPase 4C)
- CST3 (cystatin C)
- TATDN2 (TatD DNase domain containing 2)
- MAP7 (microtubule associated protein 7)
- CD2 (CD2 molecule)
- GEM (GTP binding protein overexpressed in skeletal muscle)
- LOXL1 (lysyl oxidase like 1)
- TFAP2A (transcription factor AP-2 alpha)
- MECOM (MDS1 and EVI1 complex locus)
- PPP3CA (protein phosphatase 3 catalytic subunit alpha)
- ZFAND5 (zinc finger AN1-type containing 5)
- MAP3K5 (mitogen-activated protein kinase kinase kinase 5)
- RHOBTB3 (Rho related BTB domain containing 3)
- CD58 (CD58 molecule)
- TM9SF3 (transmembrane 9 superfamily member 3)
- GCH1 (GTP cyclohydrolase 1)
- IFI27 (interferon alpha inducible protein 27)
- AMMECR1 (AMMECR nuclear protein 1)
- KLF4 (KLF transcription factor 4)
- PLTP (phospholipid transfer protein)
- CAPN2 (calpain 2)
- KLK11 (kallikrein related peptidase 11)
- TPSAB1 (tryptase alpha/beta 1)
- NEBL (nebulette)
- GOLM1 (golgi membrane protein 1)
- CEACAM6 (CEA cell adhesion molecule 6)
- ATP1A1 (ATPase Na+/K+ transporting subunit alpha 1)
- CLGN (calmegin)
- MLPH (melanophilin)
- CSF2RB (colony stimulating factor 2 receptor subunit beta)
- GALNT7 (polypeptide N-acetylgalactosaminyltransferase 7)
- MEIS2 (Meis homeobox 2)

Down-regulated or lower (43):
XYLT1 PTGIS PLK1 IGFBP7 SCRG1 TNS3 DEPTOR SPINK1 TMEM97 GATM GLDC CD24 CXCL12 QPRT SQLE PDCD4 RAMP1 ARMCX1 FDFT1 EXOSC4 TMT1A CRABP2 BEX4 DIPK1A SC5D
CDH1 TACSTD2 BEX1 HNMT NT5E GPR137B PID1 MFAP5 CDKN2C GNAS ADD3 CEBPA SORL1 NPEPL1 MAP4K4 RPS27L ERBB2 CEMIP
